# LJP005 MCF10A 3H-NVP-AEW541-10

Organism: Homo sapiens
Source: Enrichr library LINCS L1000 Chem Pert
Set type: genes differentially expressed after treatment with a drug or compound
Resource: https://clue.io/

Up-regulated or higher (81):
ABAT, AHNAK, AKR1B10, ALOX5, BHLHE41, BLNK, CBLB, CBR3, CCND2, CCNG2, CDH1, CLEC11A, CLEC2B, COL11A1, COLEC12, CPE, CX3CR1, CXCR4, DMD, DMTF1, DUSP1, EDNRB, EEF1A2, EIF5A, ETV1,
FADS1, FCGBP, GJA1, GPM6B, GPX3, GULP1, H1-2, HBP1, HERPUD1, HMGCS1, HMOX1, HNRNPD, HSPB8, IFI16, IFI27, IFI44L, IFI6, INSIG1, IRS2, ITM2A, JUP, KLF2, KLF6, KLK10, MAF,
MAN1A1, MAOA, MEF2C, MX1, NCAM1, NEAT1, NEFL, NID2, NRCAM, OAS1, PEG10, PLA2G2A, PNKP, PNMA2, PPIB, PRKD1, RAP2A, RARRES1, RGS1, SESN1, SNX10, SPP1, SYNE2, TCF4, TFPI,
TMEM100, TMT1A, TNNT1, TSC22D3, TXNIP, UGCG

Down-regulated or lower (43):
ACSL5, ADI1, ADRB2, AGT, CCND1, CDC25A, CEACAM5, CHMP4A, CSTA, CXCL14, DKC1, DUSP2, EREG, FOSL1, FYN, GPRC5A, HBD, IL1B, KRT7, LGALS3, LTBP1, LYRM1, MAP7, MICAL2, MYLK,
PHLDA1, PNO1, POLG2, POLR2I, POSTN, PRDX2, PRPF4, RPA3, RRS1, SERPINB2, SERPINE1, SH3YL1, SNRPG, SPRR3, TLR4, TMEM158, TOX3, TXNDC9
